Gene set: CPC006 MCF7 24H-akti-1/2-9.1
Species: Homo sapiens
Database: Enrichr library LINCS L1000 Chem Pert
Set type: genes differentially expressed after treatment with a drug or compound
Resource: https://clue.io/

Up-regulated or higher (143):
AAMDC, ABCA6, ABCC5, ABCF2, ABI2, ADCY9, ADCYAP1, ADH5, AGK, ALG12, AMACR, AMFR, APOF, ARID4B, ARID5B, ASCL3, ATRAID, BHLHE40, BLCAP, CA3, CACNA1G, CALD1, CALU, CAPN10, CASP6,
CASQ1, CAV2, CAV3, CBFA2T2, CBLL1, CBX4, CCNA2, CCND2, CD3E, CDC20, CEP104, CEP76, CFH, CLEC16A, CLU, COIL, COL10A1, COMMD8, COPS2, COPZ1, CPD, CRTC1, CTNNAL1, CTSL, CYP2E1,
DBP, DCTD, DDX31, DLGAP4, DNMT1, DPT, DSG2, EI24, ERBB2, EXD3, EYA2, FDFT1, FGF8, FOXC2, FRYL, FSD1, FUS, GABBR2, GCLC, GGCX, GNL3L, GREM1, GRIN1, GTF2H1, H2BC8,
HCCS, HIC2, HMX1, HOMER2, HSPA1A, HSPA1L, HSPH1, HTR3A, HTR5A, HUS1, ICAM2, ID4, IFNGR1, IGF2BP2, IGHMBP2, IGLV6-57, IL22RA1, ITGB5, ITPR1, IVD, KBTBD11, KLHL9, LAP3, LHCGR, LMO4,
LSM14A, MARS1, MIA2, MISP, MYCBP2, NOTCH1, NOTCH2, NPHP4, NR4A3, NRIP3, NVL, OGFRL1, PCBD1, PDLIM2, PI3, PLPBP, PMM2, PNP, PPP2R5D, PPP6R1, PROS1, PRR14, PRX, RAD50, RELB,
SFRP1, SLC25A13, SMC1A, TAF1A, TAPBPL, TAX1BP1, TCERG1, TCF20, TCTA, TMEM106C, TXNRD1, UBQLN2, ULK2, WSB1, XRCC4, YME1L1, ZNF451, ZNF629

Down-regulated or lower (138):
FKBP15, APP, ENSA, EXT2, TFDP1, DEGS1, DTX3, COL4A6, FANCI, ADAM5, PSME2, EED, MYL9, OXCT1, DUS2, ETV3, CPA2, ANO10, CCNF, CD84, BCAT1, HFE, ALOX12B, APOL5, COIL,
TIMM17B, ABHD2, ANKRD36BP2, STAT5B, HMGCS1, ARL1, ADAM3A, BTD, CHPF2, GABRG2, BUB1, GTF2A1, ICAM3, CDH18, ITGB5, GPX7, CEP57, UBE3B, FUBP1, ANKLE2, GPR25, DDX19A, CES3, NOP14-AS1, ASB1,
BAHD1, FOLH1, EPS8L2, CDC16, PTPRC, CD55, BABAM2, FCAR, GABPB1, EFNB1, ALAD, AMZ2, DUSP3, CSN2, EXOSC4, ACOT13, CHI3L1, HADHB, DLGAP1, CFHR4, AURKA, ADRA1A, ANXA3, CDK10, DYNLL1,
ARHGAP25, FRAT2, H2BC9, RPN1, GNAS, EXOSC5, RPS6, GPM6A, GFI1B, ELMO1, ACTB, DNTTIP2, ARHGAP26, FAM215A, PAK4, GTPBP4, CNOT4, AMD1, ADCY2, CETP, COX7C, CD53, HROB, PYGL, CENPN,
ARMC8, CENPA, ELSPBP1, CROCC, GMIP, GOLGA7, GOLGB1, FADS3, FNBP1, FKBP6, ECEL1, CYP20A1, RRS1, CD86, FERMT2, FGF18, GGTLC2, EIF4A1, EIF4B, CDKL5, COL5A1, ALOX12, IFNA2, TSPAN3, BRAP,
DAXX, AAK1, PKIG, FRAT1, ARID1A, ABHD8, CD47, ADAM8, APAF1, DSCR4, LAGE3, GUCY1A2, NTRK2
